CPC008 MCF7 24H-BRD-K77681376-10.0
Homo sapiens, Enrichr library LINCS L1000 Chem Pert

Set type: genes differentially expressed after treatment with a drug or compound
Resource: https://clue.io/

Up-regulated or higher (144):
DHX38, COX7C, ITGA2B, SYNRG, CALU, CYP51A1, CPD, EPHB2, EPS15, MAPRE3, CXCR5, PPIA, IL12A, NPHS2, DPT, IL17RC, INPP5D, CCL17, APOA1, PPP2R5B, KLK13, LOX, NPR3, ATXN2L, LRP3,
VPS26C, NRP1, TALDO1, TAF1D, ADAMTS8, ARHGAP19, ZFAND5, LEPR, HSPG2, NOX5, FTSJ1, HAVCR1, QKI, HNRNPA3, MVB12B, LILRB3, ARHGAP28, LOC100507619, ITIH3, PLEKHH3, PNLIPRP2, COCH, EID1, NPAS1, DPYSL4,
BBIP1, TAF6, TM4SF1, CLCNKB, LAG3, NFX1, NTRK2, JUN, APBB2, CLN8, ASAP2, PTPRF, WFDC8, IL22RA1, DLEC1, KRT4, HUS1, PAX4, DTNA, AHCYL2, OGFOD1, KCNJ3, MPP3, RENBP, TM9SF1,
ANAPC5, CYP1A2, NEU2, TCF12, ID3, IFNW1, KRT19P2, P2RY14, LILRA6, PMEPA1, NRXN3, SHTN1, IDH3A, UBQLN2, HBB, NPR2, SLC14A2, TDRD3, ATOSB, PPFIBP2, PKP3, KIF22, NASP, KCNJ12, HAX1,
TBC1D1, PRKCI, CARMIL1, ADAMTS7, ZNF148, KCNQ2, LDLRAP1, SEC63, LAMP2, ERG, NOS2, NPAS2, P2RY2, NOX4, IGF2R, TCP10L, PAH, LIG3, AGER, IREB2, KDM4A, RBCK1, CACNA1I, IRF1, LMF2,
L1CAM, PLCE1, CEP72, ARHGAP22, ITCH, PTPRC, NRXN2, BRAP, CCDC59, NPHS1, DTX2, IGFALS, AKAP9, PRPF18, PBX1, TANC2, PRDM5, CAPN10, ID4

Down-regulated or lower (131):
CNOT4, TASOR2, POP4, CHIC2, ATAT1, CASP6, ADGRG3, FBRS, AGRP, CNTLN, ARG2, GNPDA1, EML3, GBE1, FOXA2, C2CD2, MNAT1, CD4, DNAJB4, TCERG1, JADE2, DSP, CAPNS1, QTMAN, EDNRB,
METRN, DIAPH1, CHMP6, BLOC1S1, TIMP2, DNAJA3, GYS1, CALM1, TMEM258, BRCA2, ATP9A, ASMT, DHRS2, PHGDH, FGF20, ASGR2, CEP112, FKBP4, ALDOC, NPEPL1, AASDHPPT, EXOC7, ATP6V1D, ARAP2, APBB2,
EGFR, CD7, HFE, ABCF1, HOXD10, CTNND1, TMEM230, CEP83, DCBLD2, PARP1, CAMKK2, NUP93, CD86, ANXA5, CROCC, RETREG2, BABAM2, C6orf62, JMJD6, FUBP1, FBXO11, ELK4, CA12, IFNA2, GPR161,
DDX19A, CENPM, CENPC, ARHGAP25, CASP3, CASP10, HIKESHI, ESRRA, APOC4, AMZ2, C2, EEF1D, BLNK, RHOV, FBXO38, ASIC3, ARRB2, CPNE3, CTSD, CHD3, NOP16, TMEM97, HADHB, CMPK1, ATXN7L1,
ESS2, TMCO1, DVL3, CDK14, USP14, CIAO3, CALML5, AMT, CD3G, BAD, HCG4, PSMD2, CLASP2, BTC, KAT6A, ZNF862, DENND3, STAT5B, HESX1, C1GALT1, ACRV1, BSPRY, CDC6, CDKN2A, FASTKD2,
EIF4A1, PLXND1, ANXA11, SATB1, ERAP1, SLC25A14
